Organism: Homo sapiens
Source: Harmonizome dataset Carcinogenome Chemical Perturbation Carcinogenicity Signatures
Set type: small molecule perturbation
Association: gene-small molecule perturbation associations by differential expression of gene following small molecule perturbation
Measurement: gene expression by L1000 assay

Increased expression (25):
- P4HTM (prolyl 4-hydroxylase, transmembrane)
- PPARG (peroxisome proliferator activated receptor gamma)
- UBQLN2 (ubiquilin 2)
- RPP38 (ribonuclease P/MRP subunit p38)
- DYNLT3 (dynein light chain Tctex-type 3)
- ATP11B (ATPase phospholipid transporting 11B (putative))
- KCNK1 (potassium two pore domain channel subfamily K member 1)
- NUDT9 (nudix hydrolase 9)
- HERC6 (HECT and RLD domain containing E3 ubiquitin protein ligase family member 6)
- HLA-DMA (major histocompatibility complex, class II, DM alpha)
- BACE2 (beta-secretase 2)
- AMDHD2 (amidohydrolase domain containing 2)
- GRWD1 (glutamate rich WD repeat containing 1)
- NOSIP (nitric oxide synthase interacting protein)
- SIRT3 (sirtuin 3)
- DIPK1A (divergent protein kinase domain 1A)
- MCM3 (minichromosome maintenance complex component 3)
- MEST (mesoderm specific transcript)
- SNX7 (sorting nexin 7)
- EVL (Enah/Vasp-like)
- POLE2 (DNA polymerase epsilon 2, accessory subunit)
- LPAR2 (lysophosphatidic acid receptor 2)
- WASF3 (WASP family member 3)
- ZFP36 (ZFP36 zinc finger CCCH-type)
- CDC42BPB (CDC42 binding protein kinase beta)

Decreased expression (27):
TLCD3A, GNAS, LDHD, PLEKHJ1, TARBP1, STX4, ZMIZ1, FASTKD5, NGRN, SLC7A5, HSD17B11, HERPUD1, FIS1, IARS2, ZNF586, OXA1L, PPP2R5E, DSG2, DNM1L, PKIG, CDC20, WASHC4, CHGB, HMGCS1, CLCA4,
SESN1, CNDP2

Gene list: CRCGN010_HEPG2_24H:E22
n-nitrosopiperidine 4.98 um perturbation at 24 h in HEPG2 (Carcinogenome)
